# CDK7

Organism: Homo sapiens
Source: Harmonizome dataset CM4AI KOLF21J CRISPRi Gene Perturbation Atlas
Set type: gene perturbation
Association: gene-gene perturbation associations by differential expression of gene A following perturbation of gene B
Measurement: gene expression by RNA-seq

cyclin-dependent kinase 7. The protein encoded by this gene is a member of the cyclin-dependent protein kinase (CDK) family. CDK family members are highly similar to the gene products of Saccharomyces cerevisiae cdc28, and Schizosaccharomyces pombe cdc2, and are known to be important regulators of cell cycle progression. This protein forms a trimeric complex with cyclin H and MAT1, which functions as a Cdk-activating kinase (CAK). It is an essential component of the transcription factor TFIIH, that is involved in transcription initiation and DNA repair. This protein is thought to serve as a direct link between the regulation of transcription and the cell cycle. [provided by RefSeq, Jul 2008] (NCBI Entrez Gene Database, 1022)

Increased expression (269):
OR2B6, SLC9C2, GFI1, ADAMTSL2, OXTR, B3GALT2, ADGRG3, PNLIPRP2, NUDT18, COPZ2, LGR5, TRIM73, ASB12, GFAP, PNMA5, UPB1, SH2D5, TINCR, GJB5, ZNF221, BNC1, MTTP, PAX8, PAX7, ABI3BP,
ALX1, RIPK4, GRM6, CCR10, ALDH1A2, GPRASP1, NLRP1, GALNT5, SERPINC1, CDCP2, ANGPTL4, ANXA1, GPR78, PRSS22, UNC93A, ATOH7, PGBD4, OVCH1, AIPL1, GPX2, MPP4, MYL5, ST6GALNAC2, RNF39, SLC22A6,
ADAM21, PGAM2, IMPG2, PGLYRP1, BARX1, HTRA3, SLC12A3, TMPRSS3, CREB3L3, ESR1, LEF1, TLR1, TLR2, C9, CYLC1, IL1R1, TBX10, ABO, ABCA9, TUBA4B, FAM107A, CMKLR1, ASIC3, LGSN, NPIPB8,
TAS1R2, KCNAB1, C1orf162, ULBP1, TBC1D3L, LRRD1, DNAJC5G, ASB15, FAM167B, OR52H1, FIMP1, DNAAF1, DUSP9, NANOS3, FER1L6, NTRK2, KLHL34, TMPRSS5, FAM78A, SLC2A5, EDAR, MAGEB1, IFIT2, MTNR1B, SPDYE6,
USH1G, P2RY6, HCRTR1, AMDHD1, CERKL, CIMAP1B, FRAT1, HKDC1, CLEC4C, FAM209A, ANKFN1, MUC13, TAT, LYL1, RAI2, SLC6A16, SCT, LOC124902694, RABGGTA, EFCAB3, KCNS1, TMEM238L, CTAGE9, ANKRD65, ZNF784,
CYP2A6, CTXND1, LRRIQ3, TIPE2, DIS3, ORM2, RBPJL, CITED1, FNDC5, SPMIP1, CLEC18B, FKBP1C, CCDC78, PLA2G5, DRC1, PNMA6F, CCNI2, CTSF, SFRP5, ZFP92, TTC16, CFAP47, USP35, SLC17A8, TG,
IFT70A, SYT15B, CTSW, CIMIP2B, SLX1A, ADGRF3, PLAAT4, S100A1, GPRASP3, PLGLB1, TARBP2, MAB21L4, ZMYND10, SULT2B1, USP17L7, GH2, KCNJ15, FRMPD2, ZAR1, IRAG2, CLCNKB, TSKS, GALNT15, TMEM86B, TMEM86A,
VSIR, RORC, GBA3, BMX, GP1BB, RTL5, TFAP2E, NPPA, APLNR, CSF2RB, CFAP107, TMEM273, CYP3A43, CPLANE2, IGFBP5, DYDC1, JAG2, LIPI, EBF4, MTX2, VARS2, DENND6A, CNOT11, DHRS11, KRT18,
SPATA6, CHN2, DNM2, PTPRJ, PPP3CB, AHR, DLEU7, PLOD2, IP6K3, LASP1NB, LIN52, PP2D1, LRRC66, DDHD1, GSK3B, NUB1, GPR82, H2BC7, SPTB, SBSPON, C5orf47, WFDC10B, SPATA18, SEC14L5, SPMIP5,
ATP11A, DNMBP, SLC75A1, MSS51, BIN1, ETHE1, AMOTL1, AGPAT3, CS, INTS6, COL14A1, RAB35, TRIM6, MACROD2, TACC1, CNIH3, SLC43A1, M1AP, ST8SIA2, POT1, SPPL2B, RLN2, FNDC3A, ARL15, HHLA1,
BCLAF3, OLA1, POLDIP2, CMPK1, GAL3ST1, GNPDA1, LHFPL5, GLB1L3, SCN11A, ENPEP, B3GNT7, AFF2, ZNF736, VGLL4, UNKL, AP2M1, ASIC2, SLC7A8, NUSAP1

Decreased expression (135):
- ANXA9 (annexin A9)
- HSBP1L1 (heat shock factor binding protein 1 like 1)
- MKX (mohawk homeobox)
- ZHX1 (zinc fingers and homeoboxes 1)
- SLA2 (Src like adaptor 2)
- LAYN (layilin)
- PKHD1L1 (PKHD1 like 1)
- EHHADH (enoyl-CoA hydratase and 3-hydroxyacyl CoA dehydrogenase)
- GSTM2 (glutathione S-transferase mu 2)
- PON1 (paraoxonase 1)
- SYCE3 (synaptonemal complex central element protein 3)
- IDUA (alpha-L-iduronidase)
- ITIH2 (inter-alpha-trypsin inhibitor heavy chain 2)
- UAP1L1 (UDP-N-acetylglucosamine pyrophosphorylase 1 like 1)
- SDSL (serine dehydratase like)
- TMEM215 (transmembrane protein 215)
- POPDC2 (popeye domain cAMP effector 2)
- NLRP2 (NLR family pyrin domain containing 2)
- LCA5L (lebercilin LCA5 like)
- BCAS1 (brain enriched myelin associated protein 1)
- STK32B (serine/threonine kinase 32B)
- IL23A (interleukin 23 subunit alpha)
- TP73 (tumor protein p73)
- NDRG1 (N-myc downstream regulated 1)
- SDS (serine dehydratase)
- TMPRSS4 (transmembrane serine protease 4)
- OR4D1 (olfactory receptor family 4 subfamily D member 1)
- LMNTD2 (lamin tail domain containing 2)
- GOLGA6L7 (golgin A6 family like 7)
- HPCA (hippocalcin)
- DNAI3 (dynein axonemal intermediate chain 3)
- H3C7 (H3 clustered histone 7)
- DYNLT2 (dynein light chain Tctex-type 2)
- CCDC175 (coiled-coil domain containing 175)
- C4orf50 (chromosome 4 open reading frame 50)
- PNPLA7 (patatin like domain 7, lysophospholipase)
- COL9A2 (collagen type IX alpha 2 chain)
- MAP3K6 (mitogen-activated protein kinase kinase kinase 6)
- KBTBD12 (kelch repeat and BTB domain containing 12)
- ELAVL3 (ELAV like RNA binding protein 3)
- ZCCHC18 (zinc finger CCHC-type containing 18)
- TNFRSF19 (TNF receptor superfamily member 19)
- INSYN1 (inhibitory synaptic factor 1)
- C2 (complement C2)
- IGSF6 (immunoglobulin superfamily member 6)
- CHRNA4 (cholinergic receptor nicotinic alpha 4 subunit)
- OGG1 (8-oxoguanine DNA glycosylase)
- UBE2C (ubiquitin conjugating enzyme E2 C)
- ZXDC (ZXD family zinc finger C)
- NUDT19 (nudix hydrolase 19)
- GNAZ (G protein subunit alpha z)
- ALKBH8 (alkB homolog 8, tRNA methyltransferase)
- CNGA1 (cyclic nucleotide gated channel subunit alpha 1)
- SYNGAP1 (synaptic Ras GTPase activating protein 1)
- COL6A1 (collagen type VI alpha 1 chain)
- TUT7 (terminal uridylyl transferase 7)
- DPYD (dihydropyrimidine dehydrogenase)
- ANKRD13B (ankyrin repeat domain 13B)
- NEIL1 (nei like DNA glycosylase 1)
- TMEM185B (transmembrane protein 185B)
- TNNT2 (troponin T2, cardiac type)
- ARHGEF16 (Rho guanine nucleotide exchange factor 16)
- ATXN7L1 (ataxin 7 like 1)
- DDX21 (DExD-box helicase 21)
- GZF1 (GDNF inducible zinc finger protein 1)
- MRPS23 (mitochondrial ribosomal protein S23)
- VAPA (VAMP associated protein A)
- EXO5 (exonuclease 5)
- NGRN (neugrin, neurite outgrowth associated)
- CARD11 (caspase recruitment domain family member 11)
- PLPP2 (phospholipid phosphatase 2)
- LSM1 (LSM1 homolog, mRNA degradation associated)
- EIF3M (eukaryotic translation initiation factor 3 subunit M)
- MLLT6 (MLLT6, PHD finger containing)
- CSPG5 (chondroitin sulfate proteoglycan 5)
- SPART (spartin)
- TMEM258 (transmembrane protein 258)
- ENTREP1 (endosomal transmembrane epsin interactor 1)
- INPP4B (inositol polyphosphate-4-phosphatase type II B)
- TCOF1 (treacle ribosome biogenesis factor 1)
- RPL10 (ribosomal protein L10)
- TECR (trans-2,3-enoyl-CoA reductase)
- PTPA (protein phosphatase 2 phosphatase activator)
- GPR27 (G protein-coupled receptor 27)
- ZNF317 (zinc finger protein 317)
- TMEM87A (transmembrane protein 87A)
- TMSB15A (thymosin beta 15A)
- LAMTOR2 (late endosomal/lysosomal adaptor, MAPK and MTOR activator 2)
- ACMSD (aminocarboxymuconate semialdehyde decarboxylase)
- MEA1 (male-enhanced antigen 1)
- ATP6V1H (ATPase H+ transporting V1 subunit H)
- RPS26 (ribosomal protein S26)
- EDF1 (endothelial differentiation related factor 1)
- GPR158 (G protein-coupled receptor 158)
- RBM34 (RNA binding motif protein 34)
- DPEP1 (dipeptidase 1)
- CCDC85A (coiled-coil domain containing 85A)
- FMO4 (flavin containing dimethylaniline monoxygenase 4)
- IPCEF1 (interaction protein for cytohesin exchange factors 1)
- NTNG2 (netrin G2)
- SLC5A12 (solute carrier family 5 member 12)
- SOD3 (superoxide dismutase 3)
- SLC35A2 (solute carrier family 35 member A2)
- HNRNPK (heterogeneous nuclear ribonucleoprotein K)
- KIAA1143 (KIAA1143)
- SBK2 (SH3 domain binding kinase family member 2)
- L1CAM (L1 cell adhesion molecule)
- COMMD7 (COMM domain containing 7)
- GAPDH (glyceraldehyde-3-phosphate dehydrogenase)
- MLKL (mixed lineage kinase domain like pseudokinase)
- INTS13 (integrator complex subunit 13)
- RABL2A (RAB, member of RAS oncogene family like 2A)
- COX7A2 (cytochrome c oxidase subunit 7A2)
- TMEM192 (transmembrane protein 192)
- METTL3 (methyltransferase 3, N6-adenosine-methyltransferase complex catalytic subunit)
- PARP4 (poly(ADP-ribose) polymerase family member 4)
- SYAP1 (synapse associated protein 1)
- CCDC126 (coiled-coil domain containing 126)
- PTPN1 (protein tyrosine phosphatase non-receptor type 1)
- KNSTRN (kinetochore localized astrin (SPAG5) binding protein)
- HTT (huntingtin)
- NGDN (neuroguidin)
- SMC3 (structural maintenance of chromosomes 3)
- TTC27 (tetratricopeptide repeat domain 27)
- LSM4 (LSM4 homolog, U6 small nuclear RNA and mRNA degradation associated)
- WDR81 (WD repeat domain 81)
- DUSP1 (dual specificity phosphatase 1)
- SSR4 (signal sequence receptor subunit 4)
- DAGLB (diacylglycerol lipase beta)
- AP1AR (adaptor related protein complex 1 associated regulatory protein)
- KRIT1 (KRIT1 ankyrin repeat containing)
- DYNLT1 (dynein light chain Tctex-type 1)
- PPIC (peptidylprolyl isomerase C)
- RPS3A (ribosomal protein S3A)
- RPL22L1 (ribosomal protein L22 like 1)
